# CPC005 A375 24H-BRD-K31342827-10.0

Organism: Homo sapiens
Source: Enrichr library LINCS L1000 Chem Pert
Set type: genes differentially expressed after treatment with a drug or compound
Resource: https://clue.io/

Up-regulated or higher (78):
- NOTCH1 (notch receptor 1)
- CDC14B (cell division cycle 14B)
- HLF (HLF transcription factor, PAR bZIP family member)
- CDK4 (cyclin dependent kinase 4)
- NR0B1 (nuclear receptor subfamily 0 group B member 1)
- CR2 (complement C3d receptor 2)
- DCAF6 (DDB1 and CUL4 associated factor 6)
- IMPG1 (interphotoreceptor matrix proteoglycan 1)
- CLTA (clathrin light chain A)
- PRPH (peripherin)
- CDC45 (cell division cycle 45)
- AHCYL2 (adenosylhomocysteinase like 2)
- HLA-DRA (major histocompatibility complex, class II, DR alpha)
- APMAP (adipocyte plasma membrane associated protein)
- CLCNKB (chloride voltage-gated channel Kb)
- ZNF10 (zinc finger protein 10)
- IQSEC3 (IQ motif and Sec7 domain ArfGEF 3)
- CIZ1 (CDKN1A interacting zinc finger protein 1)
- DOCK9 (dedicator of cytokinesis 9)
- CHRNA2 (cholinergic receptor nicotinic alpha 2 subunit)
- CACYBP (calcyclin binding protein)
- EDA (ectodysplasin A)
- BIN3 (bridging integrator 3)
- INF2 (inverted formin 2)
- TMEM230 (transmembrane protein 230)
- ZNF821 (zinc finger protein 821)
- CNOT4 (CCR4-NOT transcription complex subunit 4)
- NAXD (NAD(P)HX dehydratase)
- MAN2B1 (mannosidase alpha class 2B member 1)
- HNRNPL (heterogeneous nuclear ribonucleoprotein L)
- CA12 (carbonic anhydrase 12)
- ZXDC (ZXD family zinc finger C)
- ZNF783 (zinc finger protein 783)
- DSP (desmoplakin)
- TENT4A (terminal nucleotidyltransferase 4A)
- ARHGAP26 (Rho GTPase activating protein 26)
- IGSF9B (immunoglobulin superfamily member 9B)
- RASGRP2 (RAS guanyl releasing protein 2)
- AKAP13 (A-kinase anchoring protein 13)
- CD4 (CD4 molecule)
- IFNA2 (interferon alpha 2)
- KCNJ12 (potassium inwardly rectifying channel subfamily J member 12)
- ELOVL6 (ELOVL fatty acid elongase 6)
- CSHL1 (chorionic somatomammotropin hormone like 1)
- APOE (apolipoprotein E)
- ATP2A3 (ATPase sarcoplasmic/endoplasmic reticulum Ca2+ transporting 3)
- ZXDB (zinc finger X-linked duplicated B)
- ACBD3 (acyl-CoA binding domain containing 3)
- FRZB (frizzled related protein)
- CBFA2T2 (CBFA2/RUNX1 partner transcriptional co-repressor 2)
- ZWILCH (zwilch kinetochore protein)
- TBX10 (T-box transcription factor 10)
- ATP6V0C (ATPase H+ transporting V0 subunit c)
- B4GALT1 (beta-1,4-galactosyltransferase 1)
- C6orf62 (chromosome 6 open reading frame 62)
- STK39 (serine/threonine kinase 39)
- CLPX (caseinolytic mitochondrial matrix peptidase chaperone subunit X)
- PRELP (proline and arginine rich end leucine rich repeat protein)
- KAZN (kazrin, periplakin interacting protein)
- LILRB3 (leukocyte immunoglobulin like receptor B3)
- H2AC11 (H2A clustered histone 11)
- DIMT1 (DIM1 rRNA methyltransferase and ribosome maturation factor)
- DGCR6L (DiGeorge syndrome critical region gene 6 like)
- CCDC177 (coiled-coil domain containing 177)
- IL16 (interleukin 16)
- TFAP2A (transcription factor AP-2 alpha)
- NR0B2 (nuclear receptor subfamily 0 group B member 2)
- ARHGAP28 (Rho GTPase activating protein 28)
- TMEM161A (transmembrane protein 161A)
- NRTN (neurturin)
- PSMD10 (proteasome 26S subunit, non-ATPase 10)
- DYNC1LI2 (dynein cytoplasmic 1 light intermediate chain 2)
- ELK4 (ETS transcription factor ELK4)
- ENPP1 (ectonucleotide pyrophosphatase/phosphodiesterase 1)
- HLTF (helicase like transcription factor)
- ADRA1A (adrenoceptor alpha 1A)
- GGA2 (golgi associated, gamma adaptin ear containing, ARF binding protein 2)
- ZNHIT2 (zinc finger HIT-type containing 2)

Down-regulated or lower (58):
ACSBG1 ADAM23 AGBL5 AGK AK2 AKT1 AP3S2 APPBP2 AREG ARID1A ARRB2 ATP2C1 BABAM2 BBIP1 BIRC2 BLCAP BMP2 BOP1 CA4 CALM1 CDKN2D CFH CHRD CLDN7 COPS8
DPM2 EBP EPHA3 ERBB2 FGFR3 GATA1 GBE1 GCAT GPATCH3 GPRASP3 GRK6 GTF2H3 HCG4 HDAC6 HES1 HFE HNF4A HSPB1 KIF5C KIFBP KLF9 LILRA6 LINC00574 NOS2 NPRL3
NTRK2 PHGDH PTPN1 RPL23AP7 SEC22B SMYD3 TFDP1 TRAM2
